Set: CPC007 HCC515 6H-BRD-A47816767-10.0
Species: Homo sapiens
Database: Enrichr library LINCS L1000 Chem Pert
Set type: genes differentially expressed after treatment with a drug or compound
Resource: https://clue.io/

Up-regulated or higher (104):
- AASS (aminoadipate-semialdehyde synthase)
- ACTG1 (actin gamma 1)
- ACTL6B (actin like 6B)
- ADCY2 (adenylate cyclase 2)
- ADH5 (alcohol dehydrogenase 5 (class III), chi polypeptide)
- AKT1 (AKT serine/threonine kinase 1)
- APC2 (APC regulator of Wnt signaling pathway 2)
- APOA1 (apolipoprotein A1)
- ARHGAP19 (Rho GTPase activating protein 19)
- ARHGAP22 (Rho GTPase activating protein 22)
- ASPH (aspartate beta-hydroxylase)
- BIRC2 (baculoviral IAP repeat containing 2)
- BRAP (BRCA1 associated protein)
- BTBD3 (BTB domain containing 3)
- BTD (biotinidase)
- CCDC144A (coiled-coil domain containing 144A)
- CCDC81 (coiled-coil domain containing 81)
- CD55 (CD55 molecule (Cromer blood group))
- CDKN2D (cyclin dependent kinase inhibitor 2D)
- CEP76 (centrosomal protein 76)
- CERS4 (ceramide synthase 4)
- CILP (cartilage intermediate layer protein)
- COCH (cochlin)
- COLGALT2 (collagen beta(1-O)galactosyltransferase 2)
- CPD (carboxypeptidase D)
- CTNNA1 (catenin alpha 1)
- DCAF11 (DDB1 and CUL4 associated factor 11)
- DCAF6 (DDB1 and CUL4 associated factor 6)
- DHRS2 (dehydrogenase/reductase 2)
- EPS8L1 (EPS8 signaling adaptor L1)
- ERAL1 (Era like 12S mitochondrial rRNA chaperone 1)
- ERAP1 (endoplasmic reticulum aminopeptidase 1)
- EZH2 (enhancer of zeste 2 polycomb repressive complex 2 subunit)
- FAIM (Fas apoptotic inhibitory molecule)
- FBXL12 (F-box and leucine rich repeat protein 12)
- FLJ42627 (uncharacterized LOC645644)
- FOLR1 (folate receptor alpha)
- FPGS (folylpolyglutamate synthase)
- GADD45B (growth arrest and DNA damage inducible beta)
- GHR (growth hormone receptor)
- GRM1 (glutamate metabotropic receptor 1)
- GRN (granulin precursor)
- GTF2H3 (general transcription factor IIH subunit 3)
- HLA-DRA (major histocompatibility complex, class II, DR alpha)
- HOMER2 (homer scaffold protein 2)
- HSPH1 (heat shock protein family H (Hsp110) member 1)
- IFT122 (intraflagellar transport 122)
- ISYNA1 (inositol-3-phosphate synthase 1)
- JPT2 (Jupiter microtubule associated homolog 2)
- KCNJ12 (potassium inwardly rectifying channel subfamily J member 12)
- KIR2DS5 (killer cell immunoglobulin like receptor, two Ig domains and short cytoplasmic tail 5)
- KLHL21 (kelch like family member 21)
- MELK (maternal embryonic leucine zipper kinase)
- NKAPD1 (NKAP domain containing 1)
- NOSIP (nitric oxide synthase interacting protein)
- NQO2 (N-ribosyldihydronicotinamide:quinone dehydrogenase 2)
- NSMAF (neutral sphingomyelinase activation associated factor)
- PAX4 (paired box 4)
- PDGFRA (platelet derived growth factor receptor alpha)
- PGAM1 (phosphoglycerate mutase 1)
- PLCE1 (phospholipase C epsilon 1)
- PLP1 (proteolipid protein 1)
- PLS1 (plastin 1)
- PLXDC1 (plexin domain containing 1)
- PLXNA1 (plexin A1)
- POLR1HASP (POLR1H antisense, pseudogene)
- PPP2R5A (protein phosphatase 2 regulatory subunit B'alpha)
- PSMB4 (proteasome 20S subunit beta 4)
- PTK2B (protein tyrosine kinase 2 beta)
- PTN (pleiotrophin)
- RFPL2 (ret finger protein like 2)
- RFX1 (regulatory factor X1)
- RFX5 (regulatory factor X5)
- RNH1 (ribonuclease/angiogenin inhibitor 1)
- RPS6KB1 (ribosomal protein S6 kinase B1)
- SERPINB13 (serpin family B member 13)
- SLC27A3 (solute carrier family 27 member 3)
- SLC29A1 (solute carrier family 29 member 1 (Augustine blood group))
- SLC30A10 (solute carrier family 30 member 10)
- SLC3A2 (solute carrier family 3 member 2)
- SQLE (squalene epoxidase)
- SSTR3 (somatostatin receptor 3)
- TANK (TRAF family member associated NFKB activator)
- TBC1D1 (TBC1 domain family member 1)
- TCP11L1 (t-complex 11 like 1)
- TCTN1 (tectonic family member 1)
- TLCD3A (TLC domain containing 3A)
- TRIM13 (tripartite motif containing 13)
- WASHC3 (WASH complex subunit 3)
- WWC2 (WW and C2 domain containing 2)
- ZC3H7B (zinc finger CCCH-type containing 7B)
- ZNF148 (zinc finger protein 148)
- ZNF335 (zinc finger protein 335)
- ZNF839 (zinc finger protein 839)
- ZNF93 (zinc finger protein 93)
- ZNHIT1 (zinc finger HIT-type containing 1)
- ZNRF4 (zinc and ring finger 4)
- ZP2 (zona pellucida glycoprotein 2)
- ZPBP (zona pellucida binding protein)
- ZRSR2 (zinc finger CCCH-type, RNA binding motif and serine/arginine rich 2)
- ZSCAN12 (zinc finger and SCAN domain containing 12)
- ZSCAN16 (zinc finger and SCAN domain containing 16)
- ZYX (zyxin)
- ZZEF1 (zinc finger ZZ-type and EF-hand domain containing 1)

Down-regulated or lower (40):
- ACO2 (aconitase 2)
- ACOX1 (acyl-CoA oxidase 1)
- APOOL (apolipoprotein O like)
- ARIH1 (ariadne RBR E3 ubiquitin protein ligase 1)
- ASB6 (ankyrin repeat and SOCS box containing 6)
- ATP6V0C (ATPase H+ transporting V0 subunit c)
- ATP6V1C1 (ATPase H+ transporting V1 subunit C1)
- BIN3-IT1 (BIN3 intronic transcript 1)
- BMP10 (bone morphogenetic protein 10)
- C1orf35 (chromosome 1 open reading frame 35)
- CALM1 (calmodulin 1)
- CAPN1 (calpain 1)
- CAPZA2 (capping actin protein of muscle Z-line subunit alpha 2)
- CD24 (CD24 molecule)
- COPS7B (COP9 signalosome subunit 7B)
- COPS8 (COP9 signalosome subunit 8)
- CYP51A1 (cytochrome P450 family 51 subfamily A member 1)
- DCAF8 (DDB1 and CUL4 associated factor 8)
- DNAI2 (dynein axonemal intermediate chain 2)
- FOS (Fos proto-oncogene, AP-1 transcription factor subunit)
- FPR3 (formyl peptide receptor 3)
- GFAP (glial fibrillary acidic protein)
- GTF2E2 (general transcription factor IIE subunit 2)
- H3C11 (H3 clustered histone 11)
- ICAM1 (intercellular adhesion molecule 1)
- IFNA2 (interferon alpha 2)
- IL16 (interleukin 16)
- ILK (integrin linked kinase)
- KCNK5 (potassium two pore domain channel subfamily K member 5)
- LRPAP1 (LDL receptor related protein associated protein 1)
- NPM1 (nucleophosmin 1)
- NPM3 (nucleophosmin/nucleoplasmin 3)
- RAB11FIP2 (RAB11 family interacting protein 2)
- TFDP1 (transcription factor Dp-1)
- ZSCAN18 (zinc finger and SCAN domain containing 18)
- ZSCAN2 (zinc finger and SCAN domain containing 2)
- ZSCAN5A (zinc finger and SCAN domain containing 5A)
- ZSWIM1 (zinc finger SWIM-type containing 1)
- ZWILCH (zwilch kinetochore protein)
- ZXDC (ZXD family zinc finger C)
